Organism: Homo sapiens
Source: Enrichr library L1000 Kinase and GPCR Perturbations
Set type: genes differentially expressed after knockdown, knockout, mutation or overexpression of the named gene
Resource: https://clue.io/

Up-regulated or higher (300):
ACADVL, ACOXL, ACVR1B, ADAM18, ADCK2, ADCYAP1R1, ADGRF1, ADGRV1, ADRA1A, ADRB1, ADRB2, ADRB3, AFF3, AGER, ANKEF1, ANKRD13C-DT, AP4E1, ARHGEF12, ARL4D, ASB4, ASCC2, ASCL2, ASMTL-AS1, ATP2B3, AVPR2,
B3GALT5, B9D1, BBS7, BIN3, BLZF1, BPESC1, BPNT1, BRAP, CACNB2, CALCOCO1, CAPN10, CBX8, CDC37, CDK3, CDY1, CELSR1, CHRNB4, CLCA3P, CLPX, COQ8B, CRACDL, CREBZF, DGKE, DHX29, DIAPH3,
DNAJA3, DNAJC28, DNMT1, DNMT3L, DR1, DRD3, DUOX1, EFNB1, EIF4G1, EPB41L4A, ERBB3, ERMAP, ETV2, EXOC6B, EXOSC1, FAM149B1, FAM215A, FASTKD2, FBXO41, FBXW10B, FCGR1A, FGF8, FKBP4, FN3K, FOXE3,
GABRG3, GABRR1, GAPDH, GCM2, GFRA2, GHRHR, GJA9, GLRA1, GLRA3, GNRH1, GNRHR, GOLGA1, GP5, GPR135, GPR137, GPR32, GPX5, GSC2, GUCA1A, GYPE, HEMK1, HEXA-AS1, HFE, HHAT, HLA-DRB4,
HLA-DRB6, HNF1A, HNRNPA3P1, HOXB13, HOXD13, HPS1, HTN1, ID2B, IFNA5, IFNA8, IFNGR1, IL17A, IMPG1, INO80B, IRGC, KCNH1, KCNH6, KCNK13, KCNK15, KDM4D, KIAA1661, KIF16B, KLF8, KNL1, KPNA6,
KRT19P2, KRT37, L3MBTL1, LARP1, LILRA5, LILRB5, LINC00115, LMAN2, LOC100127886, LOC100130741, LOC100131825, LOC100507009, LOC1720, LRFN3, LRRC8E, LY6G6E, MAFK, MAGEC3, MAN2B1, MAPK4, MARCHF2, MC2R, MCAT, MCF2L2, MCOLN1,
MED14, MED25, MERTK, MGC13053, MGC4859, MIA2, MIF, MIP, MKS1, MLNR, MLST8, MMP27, MOK, MROH9, MRPS12, MRPS14, MS4A4A, MSR1, MTNAP1, MYBBP1A, MYEF2, MYO7A, NDUFAF5, NEU2, NF1,
NF2, NIN, NLGN4Y, NPHP1, NTN3, OR2F2, OR2H1, OR2J3, OR3A2, OR7A10, OR7C1, OR7E87P, OTUD7B, PACC1, PAQR5, PARP16, PARP3, PAX9, PBOV1, PCDH11X, PCDH11Y, PDCD1LG2, PFKFB2, PKLR, PLA2R1,
PLAAT2, PLOD3, POLRMT, PPP1R37, PPP2R5B, PPP4R4, PRX, PTH, PTPN6, PTPRS, PURG, R3HDM4, RAB30, RAB9BP1, RAD21L1, RAP1A, RASAL2, RAVER2, RBM7, RCE1, RFXAP, RGS12, ROS1, RPL10L, RPL23,
RPS14, RPS2P45, RPS6, RRAGB, RREB1, RRH, RRP12, RXFP3, SAFB, SARDH, SCAI, SCAND2P, SCARB1, SCIN, SCNN1D, SCTR, SEC14L4, SEMA3F, SENP3, SLC12A4, SLC24A1, SLC25A42, SLC35F5, SLC38A7, SLC4A10,
SMAD9, SMG7-AS1, SMR3A, SNX1, SOX14, SP3P, SPAM1, SPICE1, STAMBPL1, STMN3, TAF6L, TAOK2, TAS2R13, TBC1D22A, TBL1Y, TBX4, TBX5, TEX12, THAP9, TIGD6, TINF2, TNXB, UCP1, UTF1, VAV2,
VCL, VEGFD, VPS13B, VPS53, XYLB, ZBTB14, ZBTB3, ZBTB33, ZBTB7C, ZNF142, ZNF205-AS1, ZNF224, ZNF324, ZNF343, ZNF41, ZNF471, ZNF549, ZNF550, ZNF589, ZNF667, ZNF674, ZNF75D, ZNF780B, ZNF839, ZPR1P1

Down-regulated or lower (300):
AAK1, ABCC8, ABCC9, ACAN, ACHE, ACR, ADCY1, ADGRB3, AGAP2, AMN, ANAPC5, ANKRD26, APBA1, APC2, APOBEC2, ARR3, ARVCF, ASCL3, ASIC4, ATMIN, ATXN1, ATXN8OS, BIRC5, BTBD7, BTRC,
CACNA1B, CACNA1G, CACNA1S, CACNB1, CACNG1, CACNG5, CADM3, CAPN2, CASR, CAV3, CCKAR, CCNK, CCT8L2, CCZ1, CDC25C, CDC45, CDCA8, CDK13, CDKN2A-AS1, CEACAM4, CEND1, CENPN, CEP350, CEP41, CFAP410,
CGGBP1, CHRNA10, CHRNA6, CHRND, CHRNE, CLCN1, CLDN5, CLEC4M, COX10, CPLANE2, CREBBP, CRX, CRYGA, CUL2, CUL3, CYP2A13, DAB1, DCHS2, DDR1-DT, DENND6B, DHODH, DHX30, DICER1, DISC1, DKFZP434A062,
DLGAP2, DNAH9, DNM1L, DOC2B, DUSP26, DUX1, DVL3, EFR3B, ELP6, ESPN, EXTL1, F2RL2, FAM182B, FAM66D, FCAR, FGF6, FHL3, FOXN2, FRS3, FSTL4, FXYD7, GABRR2, GDAP2, GEMIN7, GGTLC2,
GJA8, GJB3, GJD2, GLP1R, GMEB1, GMNN, GNAO1, GNRH2, GPATCH4, GPR162, GPR37L1, GPR45, GPR75, GRIP2, GRK1, GSN-AS1, GUCA1B, GUCY1B2, H1-6, H3-4, HABP4, HAP1, HECW1, HIF3A, HOXA2,
HOXC5, HR, HRC, HSPA12A, HSPB2, HTR1D, HTR1E, HTR4, IBA57, IER3, IGF2-AS, IGHA1, IGHG1, IGKV1D-8, IL21, IL23A, IL3, INO80D, KCNA10, KCNA2, KCNA4, KCNA6, KCND1, KCNH4, KIAA0586,
KIR3DX1, KRT85, KSR1, KTN1, LIMK1, LINC03124, LMX1B, LOC100506571, LOC284244, LPAL2, LRRN2, LRTM1, LTK, MADCAM1, MAL, MAP1A, MAP3K19, MAPK8IP3, MAST2, MATR3, MCF2, MDC1, MEF2A, MELTF, MGAT3,
MGAT5, MKRN7P, MNMIP1, MPPED1, MTNR1A, MTNR1B, MYCNOS, MYF5, MYOD1, MYOG, MYT1, NBR2, NCAPH2, NCOR2, NCR1, NDOR1, NECTIN1, NELFA, NOS1, NOS2, NPPA, NPY6RP, NRF1, NTRK3, NUP188,
NUP88, NYX, OCLM, OTOR, OXT, PAPPA2, PCDHB13, PCDHB6, PDE3A, PDE6A, PDE6G, PDZD7, PEAK1, PFKFB4, PHF24, PHLDB1, PIN1P1, PKMYT1, PKNOX2, PLA2G2E, PLAC4, PLEKHG3, PNLIPRP1, POFUT2, POU6F1,
PPIL2, PPP2R5E, PPRC1, PRDM2, PRSS53, PTPN12, RAB40C, RAI1, RALYL, RAPSN, RARA, RARB, RAX, RBPJL, RGS6, RHO, RORC, RPL23A, RPL30, RPL3L, RPL41, RPN1, RPS18, RPS24, RPS4X,
RRM2, RUFY3, RXRB, S1PR4, SCN4A, SCN5A, SFSWAP, SGCD, SHBG, SLC18A1, SLC1A7, SLC22A17, SLC25A4, SLC6A5, SLC6A6, SND1-IT1, SNTB1, SNX29, SP2, SPTB, SRRM1, SSX3, STK38, SYDE1, SYNJ2,
SYT12, TBX6, TCF20, TCL6, TERF2IP, TFAP4, THAP3, TIMELESS, TK1, TMEM151B, TNK2, TNR, TPSG1, TRAIP, TSPY1, TSSK1B, TTC21B, TUBB6, UBE2D4, UCP3, WNT6, WRAP53, ZCWPW1, ZNF292, ZNF324B

Gene list: FGFR3 knockdown 96h HCC515
